Gene list: CRCGN014_HEPG2_24H:N20
Species: Homo sapiens
Database: Harmonizome dataset Carcinogenome Chemical Perturbation Carcinogenicity Signatures
Description: (1e)-2-methyl-1-({[(methylamino)carbonyl]oxy}imino)-2-(methylsulfanyl)propane 21.02 um perturbation at 24 h in HEPG2 (Carcinogenome)
Set type: small molecule perturbation
Association: gene-small molecule perturbation associations by differential expression of gene following small molecule perturbation
Measurement: gene expression by L1000 assay

Increased expression (18):
MLLT11, MAP7, NR3C1, PRR15L, ABHD6, P4HTM, FPGS, C2CD2, CHEK2, DDX42, RXYLT1, TIAM1, ARB2A, CDPF1, STXBP2, NUDT9, GSTZ1, IKBKE

Decreased expression (15):
DNM1L, TM9SF3, CDC20, PPP2R5E, ZNF586, HMGCS1, TLCD3A, DNAJA3, WASHC4, RRP12, GNAS, ZMIZ1, ZW10, PRPF4, CCNB2
